# CPC018 PHH 24H-BRD-K31491153-10.0

Organism: Homo sapiens
Source: Enrichr library LINCS L1000 Chem Pert
Set type: genes differentially expressed after treatment with a drug or compound
Resource: https://clue.io/

Up-regulated or higher (104):
CYP3A7, NPM1, NPBWR2, ATP6V1E1, GAPDH, AP2S1, KIRREL1, ABCD1, GCAT, GLUL, DMAC2, ARID1A, CTDSP1, SZRD1, CCL13, CBX1, NPRL2, CYP2A7, UTP25, CYB5R4, BMP2K, CREM, ASGR2, APOC4, DCUN1D4,
GAPVD1, BUB1, PSMD9, LOC400084, ABLIM1, DLK2, ETV6, CCL5, NR2F6, GP9, CPS1, B3GALT1, GNL3L, EPS8, ADCK2, CCL11, BCLAF1, RBM6, AKAP1, NR1H2, PMP22, CAMSAP1, CEP135, CYSLTR2, AP1M2,
SDHB, COMMD4, ADPRH, H2BC8, ST3GAL6, BRAP, COPS7A, IGFBP1, CDC42, EIF3M, GUCY1B2, DRG1, EGF, MUC1, CNPY2, CLDN7, C6orf62, APOA1, FZD1, APC, DYRK1B, GLP2R, PMPCA, GATD3, ARHGAP35,
ALDOB, GPATCH8, ZNF451, CFAP298, DRD1, DDX27, OR2J3, NFX1, RC3H2, BTG2, IGFBP2, EHMT1, CEP350, HIPK3, HFE, ARMC9, GATA3, GAP43, EML4, KLK13, ITGB3, GFI1B, CACTIN, ARL2BP, ATP8A2,
GUCY1B1, CBFA2T2, KLRC3, PDIA6

Down-regulated or lower (138):
- ZKSCAN5 (zinc finger with KRAB and SCAN domains 5)
- ITCH (itchy E3 ubiquitin protein ligase)
- CARTPT (CART prepropeptide)
- PEX11A (peroxisomal biogenesis factor 11 alpha)
- CPD (carboxypeptidase D)
- IL16 (interleukin 16)
- INO80B (INO80 complex subunit B)
- CHD8 (chromodomain helicase DNA binding protein 8)
- AOX1 (aldehyde oxidase 1)
- APEH (acylaminoacyl-peptide hydrolase)
- DNAH17 (dynein axonemal heavy chain 17)
- TANC2 (tetratricopeptide repeat, ankyrin repeat and coiled-coil containing 2)
- LDAH (lipid droplet associated hydrolase)
- LHCGR (luteinizing hormone/choriogonadotropin receptor)
- CYP2E1 (cytochrome P450 family 2 subfamily E member 1)
- ERAL1 (Era like 12S mitochondrial rRNA chaperone 1)
- IFNGR1 (interferon gamma receptor 1)
- IDH3A (isocitrate dehydrogenase (NAD(+)) 3 catalytic subunit alpha)
- RBCK1 (RANBP2-type and C3HC4-type zinc finger containing 1)
- ESR1 (estrogen receptor 1)
- PLSCR2 (phospholipid scramblase 2)
- NQO2 (N-ribosyldihydronicotinamide:quinone dehydrogenase 2)
- WSB1 (WD repeat and SOCS box containing 1)
- ENSA (endosulfine alpha)
- CABIN1 (calcineurin binding protein 1)
- LONP2 (lon peptidase 2, peroxisomal)
- LOX (lysyl oxidase)
- CFAP68 (cilia and flagella associated protein 68)
- LAMP5 (lysosome associated membrane protein 5)
- EFNB2 (ephrin B2)
- DICER1 (dicer 1, ribonuclease III)
- SRC (SRC proto-oncogene, non-receptor tyrosine kinase)
- BMP10 (bone morphogenetic protein 10)
- GP6 (glycoprotein VI platelet)
- ATF5 (activating transcription factor 5)
- PPFIBP2 (PPFIB scaffold protein 2)
- ITPK1 (inositol-tetrakisphosphate 1-kinase)
- ASPN (asporin)
- ETF1 (eukaryotic translation termination factor 1)
- HAVCR1 (hepatitis A virus cellular receptor 1)
- AQP7 (aquaporin 7)
- CTF1 (cardiotrophin 1)
- KLHL26 (kelch like family member 26)
- CDC16 (cell division cycle 16)
- ARHGAP33 (Rho GTPase activating protein 33)
- KPNB1 (karyopherin subunit beta 1)
- STAP2 (signal transducing adaptor family member 2)
- PLCE1 (phospholipase C epsilon 1)
- CEP68 (centrosomal protein 68)
- PRPF18 (pre-mRNA processing factor 18)
- DMWD (DM1 locus, WD repeat containing)
- NREP (neuronal regeneration related protein)
- AVEN (apoptosis and caspase activation inhibitor)
- ITGA2B (integrin subunit alpha 2b)
- KIAA0509
- C1orf35 (chromosome 1 open reading frame 35)
- ATP6V0D1 (ATPase H+ transporting V0 subunit d1)
- BEX4 (brain expressed X-linked 4)
- PGAM1 (phosphoglycerate mutase 1)
- SYNRG (synergin gamma)
- DNAJC4 (DnaJ heat shock protein family (Hsp40) member C4)
- COPZ1 (coat protein complex I subunit zeta 1)
- DNAJB4 (DnaJ heat shock protein family (Hsp40) member B4)
- HTR3A (5-hydroxytryptamine receptor 3A)
- CHL1 (cell adhesion molecule L1 like)
- CASP1 (caspase 1)
- MTCL1 (microtubule crosslinking factor 1)
- IFT122 (intraflagellar transport 122)
- HSPA1L (heat shock protein family A (Hsp70) member 1 like)
- ATP5F1D (ATP synthase F1 subunit delta)
- APBA1 (amyloid beta precursor protein binding family A member 1)
- CUL5 (cullin 5)
- ALDH9A1 (aldehyde dehydrogenase 9 family member A1)
- CEP76 (centrosomal protein 76)
- AGR2 (anterior gradient 2, protein disulphide isomerase family member)
- JMJD7 (jumonji domain containing 7)
- MPP3 (MAGUK p55 scaffold protein 3)
- DBP (D-box binding PAR bZIP transcription factor)
- GJB3 (gap junction protein beta 3)
- PPP1R14B (protein phosphatase 1 regulatory inhibitor subunit 14B)
- OSBPL7 (oxysterol binding protein like 7)
- CDC42EP4 (CDC42 effector protein 4)
- SPINK2 (serine peptidase inhibitor Kazal type 2)
- CLU (clusterin)
- PPP2R5D (protein phosphatase 2 regulatory subunit B'delta)
- CAPN9 (calpain 9)
- ZNF365 (zinc finger protein 365)
- C1orf115 (chromosome 1 open reading frame 115)
- CXCR5 (C-X-C motif chemokine receptor 5)
- AP1S1 (adaptor related protein complex 1 subunit sigma 1)
- MIA2 (MIA SH3 domain ER export factor 2)
- RBKS (ribokinase)
- CENPC (centromere protein C)
- TALDO1 (transaldolase 1)
- DHDDS (dehydrodolichyl diphosphate synthase subunit)
- EPS8L2 (EPS8 signaling adaptor L2)
- PAX4 (paired box 4)
- SCP2 (sterol carrier protein 2)
- TUBB6 (tubulin beta 6 class V)
- ARG1 (arginase 1)
- FKBP1A (FKBP prolyl isomerase 1A)
- ATP5MJ (ATP synthase membrane subunit j)
- IL21R (interleukin 21 receptor)
- SLC25A13 (solute carrier family 25 member 13)
- DNMT1 (DNA methyltransferase 1)
- NRIP3 (nuclear receptor interacting protein 3)
- ISYNA1 (inositol-3-phosphate synthase 1)
- F2 (coagulation factor II, thrombin)
- IDH3G (isocitrate dehydrogenase (NAD(+)) 3 non-catalytic subunit gamma)
- ADCY1 (adenylate cyclase 1)
- RABEPK (Rab9 effector protein with kelch motifs)
- P2RY2 (purinergic receptor P2Y2)
- UBR7 (ubiquitin protein ligase E3 component n-recognin 7)
- ADRA1A (adrenoceptor alpha 1A)
- OR10J1 (olfactory receptor family 10 subfamily J member 1)
- DUSP6 (dual specificity phosphatase 6)
- HBB (hemoglobin subunit beta)
- LLPH (LLP homolog, long-term synaptic facilitation factor)
- PCBD1 (pterin-4 alpha-carbinolamine dehydratase 1)
- XK (X-linked Kx blood group antigen, Kell and VPS13A binding protein)
- ABCC5 (ATP binding cassette subfamily C member 5)
- CYP51A1 (cytochrome P450 family 51 subfamily A member 1)
- MTMR1 (myotubularin related protein 1)
- COL4A3 (collagen type IV alpha 3 chain)
- PPIA (peptidylprolyl isomerase A)
- SLC27A3 (solute carrier family 27 member 3)
- FUBP1 (far upstream element binding protein 1)
- ST8SIA2 (ST8 alpha-N-acetyl-neuraminide alpha-2,8-sialyltransferase 2)
- CUTA (cutA divalent cation tolerance homolog)
- DTNA (dystrobrevin alpha)
- ATN1 (atrophin 1)
- PDX1 (pancreatic and duodenal homeobox 1)
- SFRP1 (secreted frizzled related protein 1)
- ATP2C1 (ATPase secretory pathway Ca2+ transporting 1)
- ITGB2 (integrin subunit beta 2)
- CAPN10 (calpain 10)
- COLGALT2 (collagen beta(1-O)galactosyltransferase 2)
- SLC35F2 (solute carrier family 35 member F2)
